GPR137 knockdown 96h PC3
Homo sapiens, Enrichr library L1000 Kinase and GPCR Perturbations

Set type: genes differentially expressed after knockdown, knockout, mutation or overexpression of the named gene
Resource: https://clue.io/

Up-regulated or higher (300):
VWA7 CDH9 ZNF221 FNDC11 NEU3 VENTX EFCAB11 C10orf95 PCDHA9 LRRN2 PTGDR2 NFATC4 POFUT2 WNT3 NCAPH2 KIR2DL1 CYP2U1 NCR2 CNPY4 CROCCP3 GGTLC2 PCDHB8 USP29 GALNT8 NYX
TEX13A OR2S2 KRTAP5-9 DRD1 RAI1 HCG9 ANKMY1 PRDM14 TEX15 LOC100131532 CRACDL PLA2R1 RPS16 GLRA1 SHH DCAF13 RNF17 SCRT1 DRICH1 ZNF440 PURG TRMT9B GUCA1B CABP5 PDE1B
OR2J3 PIN4 TTC21B FGF22 IFNA1 RAD21L1 SPTBN4 ASIC4 MMP20 INE1 RGS7 OR2J2 RPS20 KIF26B HSD17B3 EFNA2 CHD2 TRPM3 XCR1 NOX3 NR4A1 IFNA16 IFNW1 CPNE6 PIN1P1
BPNT1 GJA9 CEACAM3 DKKL1 PRDM9 GRIP1 KCNK13 ACTG1 DCLK2 PNMA3 OR1F1 E2F2 CHRM4 CCT8L2 CRYGB CYP2A7P1 SLC1A7 ARPIN FRMPD4 FRAS1 F2RL3 MC3R SLC25A6 CEP290 PDZD7
PITPNM3 LGALS13 SMG7-AS1 GSG1 HMX1 FSTL4 SLIT1 MVB12B PAX3 PRRG3 GAD2 ELOA2 CACNA1G ADRA1A ZFP69B ATP1B4 ZC3H7B PLAAT2 PRKACG MAG ATP2B3 AGAP2 KCNV2 LAMA1 FAM13C
KIAA1654 DRD2 LRP2BP TBX1 ZNF154 PRO2012 RPS7 GNAT1 CYLC1 PPY2P VAX2 LOC100287483 OR7E24 POU6F2 MYH13 LOC100130354 SMIM2 PMFBP1 G6PC2 DAB1 GPR173 MAP2K7 NHLH1 FBXW10B OR2W1
GRIN1 PCDH11X OR11A1 TTC38 USP2 AAR2 ZNF287 FAM110D SAA3P C2CD3 NEU2 POTEKP IFNA5 NR2E3 SLC5A4 MYO7B GABRR2 QPCTL MGAT3 DKFZP434A062 DRD4 PRPS1L1 NDUFA8 KRAS SSTR3
HOXA6 CYLC2 PGK2 BMP3 TBX21 NOVA2 BEST2 RNF5 TAS2R9 RPS28 DDR1-DT SOX30 CHRNA6 LOC100129648 TECTA KNL1 FAM182B RBMY2FP OPRL1 MIR622 WNT2B HTR4 SEC14L3 NECAB2 LOC389906
ABCC9 SEMA6B SLC9A5 PDIA2 TAS2R3 RING1 PRDM11 KCNC2 NEUROG1 RPL24 POM121L2 SLC9A3 GRIN2B LINC02249 CCIN GPR31 OPRD1 ZFP36L1 KIR3DL1 PTPRJ SP4 NCR1 ESRRA HOXD12 DOT1L
HTR7 ASIC3 CDON DIAPH2-AS1 HGC6.3 GPR162 OPN1SW HCG4B PRMT8 EXOSC1 HTR6 OR3A3 ESRRB KPLCE CHRNA4 RPS3A HNRNPA2B1 SCN2B SRY PDYN ST8SIA3 PAQR5 TSSK2 OR2B2 TUBA1C
CCDC40 ANGPT4 GUCA2B LINC00652 MAGEC3 TRPC5 FOXC2 GBX2 IMPG2 APC2 GPR135 KRTAP2-4 FBXO24 CTAGE11P NPVF GRIK4 EXOC6B SLC4A8 PDE4A IRGC RAB9BP1 NPY4R HR44 INSL6 CNTN5
ECEL1 MAML3 MAPK4 H4C7 CDKN2D POU3F4 KCNA1 CHRNA10 NCR3 RAVER2 NRL FBXO4 HECW1 GPR6 DUSP21 MASP1 PKDREJ NDUFAF5 PAX4 ADGB GEMIN8 C13ORF41 USH2A APOL5 GPR85

Down-regulated or lower (300):
VENTXP1, ARID1A, THRB, TRIP11, SLC14A2, AMELY, NOD2, TUB, ATP5PD, LOC730227, UNC5C, ETF1, FBXL18, PRDM16, FKBP15, KLHL1, RBBP9, QTMAN, HTR7P1, TNR, SLC8A1, ZNF778, KPNA4, AFF4, MLL4,
UBE4A, DDX28, TAS2R7, PKNOX1, SAP30BP, BTBD7, SLC66A1, NFE2L2, SOS2, NOL12, VAC14, SIRPB1, RARS2, CLINT1, DUS4L, DLGAP2, LOC100131298, QSER1, ZNF529, UTP14A, CSNK1A1, ABI3BP, FAM76A, TLR8, YIPF5,
VDAC1, GIT2, DCTN4, OR7C1, ADAM20, MIER2, GDNF, CSTF1, SUPT5H, PMCHL1, WASHC5, MSH3, SEC24D, TMEM131L, LRIT1, ZNF79, CLUL1, TMEM214, RNGTT, RNF40, OR12D2, PTENP1, IL17A, INVS, TNNI3K,
ZNF484, TLX1, SLC38A12, ZNF362, ZNF442, ZSCAN12, NXF2, TTC22, CHRNB4, RPL8, EPS15L1, TEX13B, CHD5, H4C6, XIST, ADPRH, BLZF1, RPS6KA6, RRP1B, ZNF549, ELMO3, LRP5, IKZF5, GLI1, GABPA,
KCNA2, GCDH, LNPEP, OR1A1, NRP2, ZNF407, ASCC2, COQ6, GSN-AS1, ZNF235, CCN6, HIF3A, CC2D1A, FGF23, CLEC16A, EFR3B, RPL17, BTRC, EDC4, TUBA8, TTTY2, BPY2, ZKSCAN8, ZNF23, OSM,
ADAM18, STX17, PBOV1, FAM224A, NPHP1, TEX28, VPS53, MLXIP, RXFP3, GJB4, KIR3DX1, UBA52, LOC51145, APC, LRRC41, AVEN, PLEKHM2, WDR33, CLASP1, DLGAP1, PRPF18, PRPF31, PLAA, ZNF132, ZFYVE9,
MAGIX, TRIM23, ASB6, MRPS18C, PMS2P4, HLA-DOA, CDT1, NPY6RP, LINC00474, MS4A5, ATP6V1D, ZNF324B, MBTPS2, ANKFY1, LOC100131510, MCFD2, GPN2, SLC61A1, FRS2, NCBP1, FOXL1, RANBP10, HS3ST3B1, TIMP1, ZNF286A,
SCNN1G, ZNF141, CDKL2, ZNF391, ZNF614, ZNRF4, UCP1, ZBTB25, OR5I1, RREB1, RIPK1, DISC1, CTC1, RPS14, TFIP11, PCNX2, ITFG2, CHRNB1, C2CD2L, DNMT1, TAPT1, RAD23B, PCDHB1, MED6, TNP2,
ADRB3, MOCS3, GTPBP1, IFNA6, RFX3, TBX6, HTR1E, OSGIN2, PDE12, PCDHA5, PPP6R1, MAN1A2, DSTYK, TPP1, SLC18A1, KATNB1, UMPS, PCIF1, ZBTB6, CRHR2, VPS11, MAS1, UGGT1, RBM48, PCDHGA3,
ASCC3, GNAT2, KCNV1, NSD1, ULBP1, ZFY, LOC100130331, RTCA, GPR50, RFC1, IL21, AAK1, TAF6L, CST8, PHC3, DLD, AKAP1, ZNF343, RASSF8, CNGB3, AP3B1, GLRA2, MAGOH2P, LPP, EPHA1,
NR2C1, SLC39A9, ELP3, RPL18, OR2B6, CEP41, HUWE1, IRS4, ALDOAP2, EYA3, OR52A1, PCYT1A, RHO, H3C1, CYLD, TAOK3, MBOAT7, NPY2R, PCNX1, N4BP2L2-IT2, GEMIN7, ARFGEF2, RNF216, RBMXL2, PEX16,
MFAP3, INPP5B, HPS1, PRPF4, OR10C1, PDPR, ZNF134, GAPDH, SBNO1, POLE, BACH1, SCAND2P, MT1X, ULK4, SNX13, UTY, RPL10, TMLHE, MINDY2, CNOT4, CASR, SNTB2, CBLL1, BTN3A1, ASB7
